# FOSB

Organism: Homo sapiens
Source: Harmonizome dataset LINCS L1000 CMAP CRISPR Knockout Consensus Signatures
Set type: gene perturbation
Association: gene-gene associations by differential expression of gene A following perturbation of gene B
Measurement: gene expression by L1000 assay

FBJ murine osteosarcoma viral oncogene homolog B. The Fos gene family consists of 4 members: FOS, FOSB, FOSL1, and FOSL2. These genes encode leucine zipper proteins that can dimerize with proteins of the JUN family, thereby forming the transcription factor complex AP-1. As such, the FOS proteins have been implicated as regulators of cell proliferation, differentiation, and transformation. Alternatively spliced transcript variants encoding different isoforms have been found for this gene. [provided by RefSeq, Jul 2008] (NCBI Entrez Gene Database, 2354)

Increased expression (250):
RPS4Y1, IFI27, PCNA, CXCL8, SRGN, HOPX, IFI44L, BAMBI, SRPX, RGS4, MX1, EFEMP1, FLRT3, RGS5, STOM, DIPK1A, IL1RN, SPARC, PTK2, LAMB1, SERPINB2, ATG3, BPHL, SERPINB6, TIMM9,
ECM1, PLAT, LRRC17, GSTA4, GPX1, IFITM1, EIF1AY, G0S2, KDM5D, THBS2, SNHG32, FSTL1, PLK2, MOXD1, MBOAT7, S100A9, IFI44, DDX10, DNAJB9, DHRS3, AREG, CNTN1, GYPC, IFITM2, BCL2A1,
CDH2, S100P, ADGRF5, PKIA, S100A8, MECOM, VNN2, LIPG, DMTF1, LAMP3, YPEL5, ABCA8, AGTR1, HAL, CYP4F3, ELOVL2, NEBL, CSTA, LYZ, CEACAM6, FBXW7, F2RL1, IGFBP6, TRIM22, TFF1,
DKK3, ARHGEF10, AQP9, ABCG1, ARG1, STC2, GSTP1, RPL36, TFPI2, LDB2, DDIT4, RPS14P3, AKR1B10, SFRP1, ARHGEF6, TUBA1A, F2R, BAD, ADGRL2, ALDH3A1, HGF, TPPP3, PFKFB3, PAMR1, IFI6,
DYNLL1, PTGS2, C7, IFIT1, SERPINB9, UBE2L6, STK17A, CDC42, C1orf54, LHFPL6, IFITM3, CSRP2, PSMB9, UFM1, BCHE, ELK3, SERPINE2, LRRN3, AKR1C2, PTPN13, TSPAN1, LAMA4, NELL1, TSPAN8, RELN,
USP18, GJA1, FCGR3B, TCN1, DNAJB6, ALDH1A3, CDH5, NR2F2, KCTD12, MATN2, MUC5AC, S100A14, UCHL1, FABP5, IL33, NPY1R, FXYD1, STK10, ME1, GPR137B, PGD, SERPINB1, AKAP12, MYO1B, C14orf132,
LYRM4, ERAP2, ISL1, CD248, GRWD1, MSRB2, TYRP1, RRP12, CHSY1, ECM2, ADH1B, ID3, CD36, MAB21L2, TUBB2B, SNRK, KCNQ1, RNF167, CFI, RNH1, CCND2, SEMA3A, COL5A2, HLA-DQA1, TRIP6,
ZNHIT1, IL1A, GPRC5A, PPP1R15A, HSPA6, LOXL2, BTN3A1, TBX2, SNRPB, VAMP5, PSMB8, AEN, IGF1, IGSF3, LSM5, PRNP, PALMD, SIGIRR, VEGFC, ISG15, SMAD3, FXYD3, IFRD1, PTGES, NDUFA7,
TMX4, ANXA6, DDX3Y, CLTB, PPP1R16B, CDKN1A, TACSTD2, HEY1, TMEM40, LORICRIN, MFAP4, CD200, FIS1, GLYAT, OLFML3, LGALS3BP, MGP, ALOX15B, PDLIM1, BBOX1, AK1, SNCA, HS3ST2, MAB21L1, JAM2,
XAF1, CXCL12, IGFBP2, ERLIN1, DLD, OPN3, SMOX, DACH1, CDH1, DYRK3, LCN2, MMP9, TUBB6, LY96, MPDZ, REG1A, BMERB1, COX5A, NBEAL2, SFTPC, COG7, OXA1L, RGCC, EDNRB, MEIS1

Decreased expression (249):
MAP7 XIC TMEM158 MAGEA3 SLC38A1 TXNDC9 PRUNE2 WT1 BHLHE41 MICAL2 CHKB SERPINI1 CASP10 CHST2 MTCL1 HNMT MAGEA12 BLTP2 MMP7 FZD5 COL11A1 YWHAH CCN3 STK26 LAPTM4B
NPTX2 DHRS2 BIK TRPS1 PLA2G4A ADAM10 SLC25A13 NNMT TPD52 ITPR1 ANXA4 ENPP1 NBPF10 SOCS1 APOBEC3B ACTB CTSZ CPE RHOB GALNT7 MCTP2 SLC3A1 CLGN SSX1 ANKRD10
PPM1H CLU PUF60 DLK1 RRS1 SLC1A3 UGT8 LAMP1 CCNB1 NIT1 TSC22D1 C1orf115 APOD CDKN2C ORC1 VTCN1 SEPTIN11 SCN3A TTLL12 LRP8 ADARB1 HMGN3 PEG10 GNA11 SCARB2
SLC26A3 HIC2 TCEAL9 CRIP1 HS2ST1 GPRC5B PPP2CB KRAS ATP6V1C1 EPCAM ARHGEF3 CD9 MAP3K5 ZFP36L2 MAOB PPFIA1 HSPA8 SLC16A1 CD38 CXCR4 CDC20 TMEM131 ZHX2 MAGEA4 VDAC1
NLRP2 TGOLN2 CXCL11 NXN SERPINA1 SLC6A8 DEPTOR PTBP3 NFASC ARNT2 GUCY1A1 GAL APLP2 AP1M2 PTER PDE4D ARL14 IFT122 CYB5R3 CGA MMP11 ADAMDEC1 RIMS3 GRIA2 H1-2
UCP2 PAPSS1 WFDC1 FKBP4 CPSF1 APOA1 PFKP MSH2 CXCL9 SH3GL2 CADM1 ATP2A3 EFHD1 SCRIB GMCL1 ACSM3 CD1E PDP1 HERC2 ELF4 DNAJA3 GLOD4 CPD TSPO MYBL1
KRT18 LSS RXRA PRPF4 MPRIP IGFBP1 MAGEA1 RAP2A SBF1 GSE1 FBXL14 FOLR1 DGKZ WSB1 LY75 FGFR3 MAPKAPK5 TENM1 SOX13 AIM2 TARP CBS QPCT OIP5 KCNK3
CXCL13 MT1M SORT1 H2BC5 TFEC PSMD11 RANBP1 SEZ6L2 GLUD1 WDR1 CD40 ALB PIEZO1 FUT9 HGSNAT SPATA20 FAM117A SDHA HNRNPA2B1 CACNA1A EXOC7 SLC26A2 SHISAL1 HMGN5 ZBTB16
CHI3L1 NDFIP1 DDAH1 TAF9B HPRT1 TCFL5 SLC36A1 RHOF KRT19 SLC39A6 PRPSAP1 KHNYN DNMT1 KCNMB1 SMARCC2 MTMR2 STIP1 ANKRD17 GOLGA8A MDFIC NONO HMGB1 COPS7A SUSD5 UBA6
MYH9 GCG DPP4 PLEKHM1 GFAP PDE8B HMGCS2 TSC2 CTBP1 UBA1 COL6A1 F13A1 SETD1B PCSK1 IRF2 HSD17B2 SLC27A2 KRT20 IL27RA PIGB CHD7 ATAD2 USP11 SNAP25

Link: https://ncbi.nlm.nih.gov/gene/2354
